Gene list: Compass Family Ash2L Corticogenesis GSE120986 1
Species: Mus musculus
Database: Enrichr library RNAseq Automatic GEO Signatures Mouse
Study: GSE120986
Set type: genes differentially expressed between conditions of a GEO RNA-seq study

Up-regulated or higher (250):
4933407L21Rik, 9330151L19Rik, Abhd4, Abitram, Acad11, Acad8, Accsl, Acot13, Acss2, Actr5, Adam17, Agbl1, Ago3, Akr1b8, Alpk1, Ap4m1, Apob, Arhgap15, Arhgap17, Asxl2, Atp2c1, Atp6v0a2, Atrip, AU022252, AW554918,
Bbs9, BC068281, Bcl2l11, Bmper, Cab39l, Cacna1s, Calr4, Camkmt, Casq1, Ccdc134, Ccdc163, Cdc7, Cdkal1, Cep128, Cep97, Chd1l, Col4a4, Coq9, Cpox, Creg1, Crh, Csmd1, Cyb5d1, D130007C19Rik, Dedd2,
Dhdds, Diablo, Dmd, Dnmt3b, Drc11l, Dynlt2a2, Ehd4, Enpp4, Entpd5, Etnk1, Fam162a, Farp2, Fggy, Fn3krp, Foxo4, Fpgs, Gabpa, Gcdh, Gcsh, Gm18180, Gm18505, Gnb1l, Gpr55, Gss, Gtpbp3,
Gucy1b2, Gxylt1, Habp4, Hadha, Haus7, Heatr5a, Helb, Hopx, Hps5, Il31ra, Il6st, Ino80, Inpp5j, Ints6l, Intu, Ipo8, Iscu, Itgb1bp1, Jmjd4, Kctd9, Lin52, Llgl2, Lrba, Lrch3, Lrrc57,
Map2k1, MARC2, Mfsd12, Micu1, Mpzl3, Mroh1, Mrpl37, Mrps25, Msh3, Mtfr1l, Mtr, Mtrr, Mvk, Myh15, Myo6, Nat10, Nbas, Ncbp3, Necap2, Nek1, Nek3, Nfatc2ip, Npm2, Npm3, Nsun4,
Nup160, Ogfod1, Or4f62, Pacsin2, Pbld2, Pcx, Pepd, Per3, Pex11a, Pex7, Pias3, Pipox, Pla2g12a, Pla2g3, Poc1b, Polh, Polr1a, Polr1e, Pomt2, Pou2af1, Ppp4r1l-ps, Ppt1, Pradc1, Prkag1, Prkdc,
Prmt7, Prodh, Prom2, Prox2, Psmg2, Pus7l, Qrsl1, R3hcc1l, Rbm20, Rcor3, Pan2, Rfk, Rhbdd1, Ripk1, Rnf169, Rpain, Rpp40, Rprd1a, Rps6kb2, Rttn, Saxo6, Scly, Sdf2l1, Sec16b, Sec23b,
Sesn2, Setdb2, Sft2d3, Shc1, Shpk, Sin3a, Sirt7, Slc12a1, Slc14a2, Slc20a2, Slc25a37, Slc25a38, Slc26a2, Slc26a6, Snd1, Snrnp25, Snupn, Snx14, Spice1, Srd5a1, Stat1, Stim1, STRA13, Stx4a, Suds3,
Susd2, Taf12, Taf4b, Taf5, Taldo1, Tarbp1, Tbl2, Tceanc, Tektip1, Tesk2, Tgm1, Thada, Tial1, Tmc4, Tmem209, Tmem214, Tmem43, Tmem71, Tnip2, Tor1b, Trim68, Trip4, Trp63, Tspan15, Ttc27,
Ttll5, Tyk2, Tyw1, U2af1l4, Ubtd1, Usf3, Ush2a, Vps13a, Vps13b, Wars2, Wdr12, Wdr83, Wdr95, Wfs1, Xndc1, Xrcc6, Yif1a, Zbbx, Zcwpw1, Zfp276, Zfp346, Zfp407, Zfyve26, Zkscan16, Zscan29

Down-regulated or lower (250):
Simc1, Lix1, Srxn1, Sfxn1, Smim20, Acp2, Grik5, Necab2, Stxbp2, Cers1, P3h3, Lancl3, Zbtb4, Gm8281, Acsl6, Zhx2, Zfp532, Prkcd, Zfp110, Cplx2, D17H6S53E, Adra2c, Xkr6, Dph7, Rims3,
Trim36, Gm3194, Snta1, Tsc22d3, Cep170b, Adnp2, Lysmd4, Slc37a1, Fam131b, Rtl8c, Adcy5, Nrn1, Kcnb1, Efna3, Tagln3, Hps1, Sack1h, Qsox1, Cbarp, Camk1, Iglon5, Pdgfa, Rps6kc1, Ttc39c, Dscam,
Syt3, Drp2, Mt3, Gpr155, Lemd1, Tnfrsf18, Tbkbp1, Rbfa, Kcng1, Pabpc1l2b, Prr18, Ptpn5, Prrg3, Mbp, Gpr176, Cflar, Gpr162, Gm3383, Dcaf12l1, AW209491, Cacna1h, Nol4l, Cdo1, Bid, TMEM28,
Cenpv, Ptms, Tspan2, Cacna1a, Hexa, Svip, Rhobtb1, Gm3752, Camk2n2, Pygo1, Ash2l, Serp2, Maged2, Cabp1, Cuedc2, Gcnt2, Me1, Flywch2, Cyp2j6, Mta3, Hrh3, Ppp1r9a, Plscr3, Ikzf4, Nlgn2,
Tmem151b, Pde4a, Lrrc75b, Arid5b, Wnk2, Kctd15, Gpr156, Ankrd45, Flrt1, Gm10406, Pcdhgc3, Sgce, Diras1, Cd276, Phyh, Pianp, Bok, Atp6v1g2, Ogdhl, Rragd, Cpne2, Ano10, Acsl5, Pik3cd, Cap2,
Gm34139, Dmac2, Bcat1, Ankrd63, Kctd1, Ccdc149, Uckl1, Pnck, 2510009E07Rik, Xkr7, Amigo1, Ccdc91, Ppp1r3c, Pwwp2b, Elovl2, Syt7, Slc8a2, Tafa5, Svbp, Rftn2, Pdzd7, Kcnip3, Churc1, Mapk11, Shd,
Hcn3, Dlgap3, Eif4e3, Scd1, Cnih2, B4galnt1, Samd10, Arpin, Atp9a, Wtip, Smarca1, Mcub, Cerk, Dclk2, Syngap1, Sh3bgrl2, Tceal3, Pdf, Caskin1, Hdx, Iqsec2, Nab1, Def8, Serinc5, Scube3,
Gnb4, Lin7a, Spint2, Gsap, Zfp811, Kcnd3, Zfp13, Lrrc9, C330018D20Rik, Lbh, Nfic, Gm15028, Ppp1r1b, Efnb3, Shank3, Gng3, Lrrc4b, Plpp2, Rab31, Gm28455, Speg, Osbpl1a, Kcnh3, Fundc2, Kif16b,
Cd99l2, Nectin2, Zfp467, Bscl2, Ddx19b, Micall1, Rnf208, Chrd, Igdcc4, Rab33a, Vxn, Epb41l4b, Csf2ra, Gm2974, Smarcd3, Nenf, Inha, Minar2, Slco5a1, B4galt2, Kcnn1, Srcin1, Lamtor3l, Cyp4f17, Sntb2,
Zfp583, Pdlim4, Ankrd34a, Gstp1, Slc25a12, Gpx7, Klhdc8b, Eml2, Cpt1c, Phf19, Fzd7, Plin2, Pde5a, Bcorl1, Rab15, Tert, Hdac10, Ntn4, Ric3, Dhrs4, Ifit2, Dnajb14, Npr2, Arhgef25, Cadps2
